Organism: Homo sapiens
Source: Enrichr library LINCS L1000 Chem Pert
Set type: genes differentially expressed after treatment with a drug or compound
Resource: https://clue.io/

Up-regulated or higher (146):
ABCF2, ABI2, ACTB, ADA, ADAP1, ADCY9, ADCYAP1, ADGRE5, ADRA1A, AGO2, AK2, AKR1C2, AKT1, AMACR, AOX1, APMAP, APOE, AQP1, ARHGEF3, ARID5B, ATP2B1, ATP2B2, ATP6V1C1, ATXN10, BHLHE40,
BLCAP, BTN3A2, C1orf54, C6orf15, CALM1, CALU, CAPN10, CARMIL1, CASP6, CAV2, CCDC144A, CCNA2, CDC14A, CDC14B, CDC20, CDC25C, CDK10, CDKN2D, CEP68, CFH, CHD4, CLEC16A, CLN5, CLU, CNOT6,
CNPPD1, COL2A1, COL4A3, COLGALT2, COPS8, CRIPT, CRYZ, CYP2C9, DCAF11, DHRS7, DIO3, DNAH6, DNAJC6, DNM1L, DNMT3L, DSG2, DST, DUSP22, DUSP6, EAF2, EBP, ECEL1, ENPEP, ENSA, ERLIN1,
ETV2, FOXI1, GNG5, GOLGA2, GTF2H2B, HCCS, HESX1, HIGD1B, HIGD2A, HLA-DRA, HLF, HMCES, HTR5A, IGSF9B, IL16, IL22RA1, INVS, IPO9, IQGAP1, ITGA2B, JPT2, KAT8, KCND3, KCNK5, L1CAM,
LHCGR, LIMCH1, LIMK2, LMO4, LSM14A, MIA2, MLN, MRPS12, NOP14-AS1, NPHP4, NPRL3, NPTN, NVL, PDE3B, PKP3, PNP, PPFIBP2, PPIA, PRDM5, PRKCI, PROS1, PSRC1, PTGDR, PTK2B, RAD50,
RAP1GAP, RASGRF1, RNF34, SDHAF3, SMC1A, SPAG7, SYK, TAF1A, TALDO1, TANC2, TBC1D1, TLCD3A, TMEM230, TRAPPC3, UBQLN2, USP14, ZNF768, ZWILCH, ZWINT, ZXDB, ZXDC

Down-regulated or lower (86):
- ABCG1 (ATP binding cassette subfamily G member 1)
- ACRV1 (acrosomal vesicle protein 1)
- ACTB (actin beta)
- ADAM3A (ADAM metallopeptidase domain 3A (pseudogene))
- ADCY1 (adenylate cyclase 1)
- AKTIP (AKT interacting protein)
- ALDH6A1 (aldehyde dehydrogenase 6 family member A1)
- ALOX12 (arachidonate 12-lipoxygenase, 12S type)
- ALOX15B (arachidonate 15-lipoxygenase type B)
- APBB2 (amyloid beta precursor protein binding family B member 2)
- APC2 (APC regulator of Wnt signaling pathway 2)
- ARL1 (ARF like GTPase 1)
- ASGR1 (asialoglycoprotein receptor 1)
- ASTN1 (astrotactin 1)
- ATP2B4 (ATPase plasma membrane Ca2+ transporting 4)
- ATP6V1D (ATPase H+ transporting V1 subunit D)
- BBLN (bublin coiled coil protein)
- BZW1 (basic leucine zipper and W2 domains 1)
- CCDC81 (coiled-coil domain containing 81)
- CCNC (cyclin C)
- CCT3 (chaperonin containing TCP1 subunit 3)
- CD164 (CD164 molecule)
- CD7 (CD7 molecule)
- CD86 (CD86 molecule)
- CES3 (carboxylesterase 3)
- CHI3L1 (chitinase 3 like 1)
- CLUL1 (clusterin like 1)
- CMPK1 (cytidine/uridine monophosphate kinase 1)
- COL8A1 (collagen type VIII alpha 1 chain)
- CPNE3 (copine 3)
- CXCL2 (C-X-C motif chemokine ligand 2)
- DCAF17 (DDB1 and CUL4 associated factor 17)
- DENND3 (DENN domain containing 3)
- DHRS2 (dehydrogenase/reductase 2)
- DHRS7B (dehydrogenase/reductase 7B)
- DNAJC4 (DnaJ heat shock protein family (Hsp40) member C4)
- DOCK6 (dedicator of cytokinesis 6)
- DUSP3 (dual specificity phosphatase 3)
- DYNLL1 (dynein light chain LC8-type 1)
- EED (embryonic ectoderm development)
- ELP5 (elongator acetyltransferase complex subunit 5)
- ESRRA (estrogen related receptor alpha)
- FIP1L1 (factor interacting with PAPOLA and CPSF1)
- FKBP4 (FKBP prolyl isomerase 4)
- FLJ11292
- FLNB (filamin B)
- FXR1 (FMR1 autosomal homolog 1)
- FXYD5 (FXYD domain containing ion transport regulator 5)
- GABPB1 (GA binding protein transcription factor subunit beta 1)
- GABRQ (gamma-aminobutyric acid type A receptor subunit theta)
- GFI1B (growth factor independent 1B transcriptional repressor)
- GFRA3 (GDNF family receptor alpha 3)
- GML (glycosylphosphatidylinositol anchored molecule like)
- GRIA3 (glutamate ionotropic receptor AMPA type subunit 3)
- GUCY1A2 (guanylate cyclase 1 soluble subunit alpha 2)
- H2AC6 (H2A clustered histone 6)
- H3-3B (H3.3 histone B)
- HGF (hepatocyte growth factor)
- HGFAC (HGF activator)
- HMGCS1 (3-hydroxy-3-methylglutaryl-CoA synthase 1)
- HYOU1 (hypoxia up-regulated 1)
- IGFBP3 (insulin like growth factor binding protein 3)
- LAGE3 (L antigen family member 3)
- LDAH (lipid droplet associated hydrolase)
- LRRC15 (leucine rich repeat containing 15)
- MAPK9 (mitogen-activated protein kinase 9)
- MROH9 (maestro heat like repeat family member 9)
- NIBAN1 (niban apoptosis regulator 1)
- PRB1 (proline rich protein BstNI subfamily 1)
- PRKACA (protein kinase cAMP-activated catalytic subunit alpha)
- PTPRC (protein tyrosine phosphatase receptor type C)
- QTMAN (queuosine-tRNA mannosyltransferase)
- RAB27A (RAB27A, member RAS oncogene family)
- RAI14 (retinoic acid induced 14)
- SINHCAF (SIN3-HDAC complex associated factor)
- ST3GAL5 (ST3 beta-galactoside alpha-2,3-sialyltransferase 5)
- STAT5B (signal transducer and activator of transcription 5B)
- TENT4A (terminal nucleotidyltransferase 4A)
- TNIP1 (TNFAIP3 interacting protein 1)
- TRMO (tRNA methyltransferase O)
- TSPAN4 (tetraspanin 4)
- TXNL4B (thioredoxin like 4B)
- UBE3B (ubiquitin protein ligase E3B)
- UBE3C (ubiquitin protein ligase E3C)
- WASHC3 (WASH complex subunit 3)
- WNT6 (Wnt family member 6)

Set: CPC014 MCF7 24H-hy-50878-10.0
